Gene set: CRCGN017_MCF10A.WT.HP_24H:P06
Species: Homo sapiens
Database: Harmonizome dataset Carcinogenome Chemical Perturbation Carcinogenicity Signatures
Description: reserpine 11.25 um perturbation at 24 h in MCF10A.WT.HP (Carcinogenome)
Set type: small molecule perturbation
Association: gene-small molecule perturbation associations by differential expression of gene following small molecule perturbation
Measurement: gene expression by L1000 assay

Increased expression (1000):
SLC25A14, STK10, PPARG, SLC35A3, COL11A1, TSEN2, COMP, OLFML2B, DNAJB14, ITFG1, STXBP3, DNAAF11, OPRK1, FCHO1, TAF2, HSD17B11, GUCY1B1, AGL, FUBP3, PROS1, CFAP69, HLA-DRA, AIRIM, TAF11, SSBP2,
GNA15, ZNF280B, RFPL2, TOGARAM1, PRR14L, AOC2, RFPL3, MAP9, ELOVL6, GHR, ZNF573, LPGAT1, NME5, SLC9A2, SMNDC1, RNF170, ZNF329, ZNF652, ALMS1, TMEM165, CDKN1B, MAPK10, LRRC49, ELF2, ZNF85,
ALPK1, RHOBTB1, EFR3A, CSGALNACT2, CDADC1, COL14A1, RALA, SYNPO2, NECAB2, TEC, ZNF280D, TMA16, XPNPEP3, HIF1A, MMP2, KIF1A, UBQLN2, ZNF506, KRABD4, NAP1L2, GOLGA8F, AP3M2, IQSEC1, ZCCHC10, CLDN16,
OBP2B, PLA2G12A, ZNF268, RAP1A, PDGFRL, PDE6B, KCNAB1, THAP10, NID2, TSPYL5, DEPTOR, ZNF587B, SACM1L, C5, HMGCR, RYR2, COL16A1, GRIN2A, SYT1, TPO, WRNIP1, MMP23B, FBXO3, LRIG2, ZFPM2,
VPS41, HTR1E, THSD4, ZNF223, PAK1IP1, DIP2A, TAS2R4, CHRND, CILP, DGKB, DCN, ITGAV, ZNF8, LIN7B, THUMPD1, RTN2, STEEP1, CACNB4, VSX1, GCC2, KISS1, CD300C, NANOS3, TRIM24, KCNJ4,
NAP1L3, VASH2, ZNF26, ABHD18, TRAPPC11, ISOC1, UNC13A, NUP153, ARHGAP5, RAB36, ZNF248, MAGEL2, FXYD7, MAPKAPK5, IFT140, NFKBIE, BRS3, ZNF267, RRH, KIF26B, BBS9, GPR21, CRBN, SPAM1, ZNF124,
GRM3, KLHL29, ZC2HC1A, ZNF562, DCAF13, KLHL1, ADAM9, OR3A3, GPRASP1, PCDHGA8, ISLR, RB1CC1, SFRP4, CYRIB, ZNF112, SPIN2B, KCNJ14, ZNF257, ZNF217, ZNF154, USP27X, LSM5, PDLIM3, THY1, PSMA2,
NEMF, PKIA, RAPGEFL1, PAX1, TMEM50A, OGN, ZFR2, TAF5L, MYOM2, WASHC5, ZSCAN18, ASPN, IAPP, DGKI, TIMP2, HTR2C, MTCL1, HUNK, TIPRL, ZKSCAN7, JADE3, ZIM3, SLCO3A1, IKZF2, USP6,
COL5A2, TCEAL1, DND1, COL8A2, PDE1A, PRAMEF12, KIAA0319, TCP10L, APOBR, RWDD3, CNNM4, SEC24B, MAP4K3, CTRB2, PCLO, VEZT, GOLGA8N, RASL11B, BMP8A, MSANTD2, DCAF4, ZNF813, PARM1, TMEM212, GUCY1A2,
GABRG2, AMELY, ZNF260, LDOC1, FCGR2A, TVP23B, BRDT, GTF2B, RLN2, GABRD, CTRC, CNKSR3, ZNF415, RNF13, TRIM8, DACT1, CCDC30, PPM1B, OLFML1, L2HGDH, N4BP3, GRM2, GRIN2B, MCUB, NBEA,
AGK, KERA, VPS13A, HTR1B, TERF2IP, TBK1, TGFB3, CCT6B, FGF22, GOLGA6B, CEP192, CELA2A, XRCC2, IRS1, ZNF75D, WIF1, PPP4R3B, DIO2, ZSCAN16, SAXO6, TEAD1, CELA3A, CLPS, WRN, CHST5,
EFR3B, NDUFA5, SNAP91, OPN1MW3, GPR132, LYRM1, THRB, SLC1A6, RNF139, GABRA1, CITED1, HAUS2, CPA2, OR1G1, BTN1A1, ZNF549, MMP27, RSPH6A, SLC6A5, APOE, ITSN2, RYR3, PPP1R12B, MEAF6, PAGE4,
SLC16A5, GPR6, ZNF235, LMAN1L, TDRKH, CFAP44, ADAMTS2, LRP6, EPS15, ASB8, CTSO, SLC28A3, PTN, EFHC1, SMURF2, SMIM41, RBPJL, OLFM4, MATN3, ZNF514, CEP290, TRIM52, ACAP2, MAGEA8, MKRN3,
ECM2, OMD, CDC42BPA, RBM41, CPED1, RGS16, PTPRD, AKT3, TRHR, NANOG, ZNF518A, G6PC2, EDNRA, ENPP4, CELA3B, SSPN, GRM6, SYN2, OPN1SW, DDN, RAB11FIP2, UFL1, PHAF1, MPPED2, TRMT11,
S100A5, PPP1R13B, CAND2, ZNF669, CPA4, SPATA7, HNRNPH2, IFT81, DNAI7, CDH11, GALR3, PKDREJ, PTGIS, OR5I1, LRRC40, PLSCR2, HGSNAT, ZNF587, WNT2, ZNF135, DOP1A, GPR22, RALGPS2, RAP2C, CROT,
DMXL2, KCNA1, TRMT1L, HAUS3, TG, ARID4A, DNAI4, SLC52A1, IL25, DMTF1, PODNL1, ZNF701, CTSK, KIT, PIGL, SLC25A17, ARMCX3, TBX6, ZNF611, SULF1, CELA2B, NOL10, GOLGA6L9, CACNG1, NPC1L1,
TYW2, SNX27, NGB, EIF3M, CNKSR2, WDR19, CCDC28A, GLT8D2, IFNA6, UTF1, HIGD1B, DYNC2LI1, CRYGA, GFI1B, TIMM50, LRRC17, DCAF1, NOVA2, CNTNAP1, GSTCD, PTGDR2, SLC2A6, FSCN3, ACSM3, RGSL1,
SCN2A, CRB1, LDHC, SH3BGRL, ECHDC2, YIPF4, ZNF667, ELL3, KCND1, BBX, PTGER2, MPC2, RNF111, SPON2, MPP2, SLC12A5, PPP1R9A, RNF2, TCEANC2, H2BC14, ETV3, FMR1, ERLIN2, DUOX2, PRLR,
SCAI, RDH14, PRR11, ACVR2A, TMEM53, SLC16A8, PRSS23, VPS33B, GNL3L, BMP2K, CTRL, NRIP2, OCM2, ZNF224, WDR3, SLC27A6, SLC24A4, ZNF623, SYNGR4, FCGR2B, YARS2, ZNF350, TAF5, DAPP1, HTR1A,
PACC1, SYN3, ARHGAP6, RAB15, DYRK2, CHRM5, H1-4, LGALS12, RIT2, RECQL, PGRMC2, OVOL3, KDM3B, ATG10, RCVRN, COQ8B, ZNF606, VENTX, STAU2, LTK, NPY5R, ADGRF1, NLRP2, OR2H2, AKAP5,
ARG2, PPP2R5E, SCN2B, ARMCX2, PLA2G2E, EMILIN2, TMEM106B, ZP2, SPATA31A3, ACVR1, PDE10A, SGPP2, FAM117A, ZPBP, RNASE12, PDZD7, TRIM33, RORB, CAMK2A, IGSF1, NKAPD1, EFCAB6, CADM1, DRD1, PCCA,
TNFRSF8, NCDN, RMC1, ZIC4, NMBR, DNM3, NR2C1, CASD1, CSAD, IFT56, GPR63, UPK1A, FBXO34, SSTR3, FGF23, SEC14L5, DNMT3A, SGMS1, NPAP1, CCDC87, CDK20, NOL4, SQLE, TRAPPC13, LXN,
EGF, ZNF529, MOG, SLC13A4, IQSEC2, TSHR, SLC26A4, ADAMTS12, ADAMTS6, KCNA10, SSX3, OBP2A, OR7C1, ANGPTL2, CHRNA10, KIF13A, TCL1B, ACVR2B, OR3A1, MAMLD1, TRANK1, SOS1, HHEX, CERT1, ARC,
CPEB3, ZNF239, SERPINF1, VMP1, ZNF180, NELL1, PDYN, HYAL4, MYO3A, NR2C2, GABRB2, SLC30A1, TASL, RPGR, PDZRN3, ARID3A, QTRT2, MARK1, LIFR, PPP1R14D, STARD13, RGS7, FRMPD4, QPCTL, NFE2L3,
VAMP7, ATP7B, HPCAL4, SNAP23, CACNA2D3, CUZD1, ZBTB44, MINPP1, TRMT13, GSAP, HCN4, RPS6KA5, HRH3, TMEM143, DHX40, JAM3, LY6H, NMRK1, GATA1, GDF11, IMPACT, CCR8, PAX8, FGF3, TSKS,
KIF25, TMED7, RSAD2, AP1AR, LGI2, DOC2A, VPS13C, ATRNL1, ENTREP2, KRT38, AP3S1, HOXA4, ZNF500, FN3K, TAF1B, FSD1, CCDC40, ZNF589, ZNF254, ANO3, ZNF222, KDM4C, LECT2, ACADSB, BTBD8,
ZNF34, UGGT2, GDF9, IGF2, NIPSNAP3B, NR3C2, USP19, NEURL1, STYK1, GNA14, LSAMP, IFT74, ZNF221, WDR11, ZNF44, XIAP, CHST4, FBXL2, PDE4C, KCND2, GPR19, ST3GAL1, MMAB, ZNF613, FAM13B,
CHRNE, PLEKHG5, TRIM46, ZNF532, ODAD2, BNIP2, NEUROD2, SULT4A1, ANKS1B, KCNJ9, SPIDR, LOC102723713, ASAH1, ANKRD11, PRKG2, YPEL1, APBA2, HEYL, PAQR3, CHFR, TEP1, GALNT8, GPR50, HHAT, CD200R1,
BACE1, BNC2, BMP5, SLC30A4, CETN2, ZNF197, RNF115, GABRA4, PRDM9, DNALI1, KCNMB4, SIKE1, PPM1A, TEX14, SETD6, TMSB4Y, ARHGAP26, ST6GALNAC2, WDR44, CCDC177, MTM1, PRKAR2B, HMGN4, CYP2J2, DZANK1,
TM6SF1, DICER1, KLHL35, CST8, JPH3, LUM, CCPG1, SCN3B, GRM5, PCDHB1, LPA, TAS2R3, NGLY1, OXT, MPPED1, FLCN, SEC24D, RGS9BP, ADCY9, HS3ST3B1, PTGIR, PTBP2, PLAAT2, DPYD, PRRG3,
ZBTB7C, UTP18, APIP, SHOX, COQ7, MROH7, MOGAT3, PIK3R5, PPEF1, ANKMY2, ABCA5, STS, ZNF493, PMFBP1, DET1, FAM8A1, BAHD1, SCN3A, MB, KCNG1, ZNF93, MBTD1, QRICH1, MZF1, PFKFB2,
RNF17, ZNF492, REG1B, TFDP3, PNLIPRP1, ZNF253, PRKACG, RLN1, DHRS2, PIBF1, ZNF208, KCNJ2, CEACAM7, ZNF37A, PCYT1B, CFAP46, RFX3, KIF3A, INS, ICAM5, PDGFD, SPTBN5, OR2F1, C5AR2, CEP170,
VTCN1, ISYNA1, KIR2DL4, TULP2, WASF3, LRTM1, EPS15L1, CETN1, MS4A5, HSFX2, ZNF304, TMEM151B, NOTCH2NLB, COLQ, GPR32, NLK, CHRM4, KLHL2, GRIA3, POLI, CEP15, GPR3, OR10H1, PUDP, RPAP2,
PHC3, KIAA1614, TBC1D12, SERPINI2, GREB1, MAG, RAB40A, ZNF639, OXCT2, SLC6A7, ISL1, CDX4, NEB, CALY, PPM1H, SAMSN1, GOLGA7, CYP39A1, ACTN3, PDE1B, RDH8, DOCK4, HOXA2, BEST2, PRKCE,
RIPOR2, SERPINA6, CA7, VEGFD, RPGRIP1L, ZBTB3, IGF1, H2BC21, ASIC3, OSR2, KRT23, KCNQ2, FAM76A, ADAM30, IFT38, WNT8B, GABRG3, CHRFAM7A, PRKCG, FGF16, MXRA5, DUSP10, TAS2R13, PLAAT4, PLA2G1B,
PLXDC2, TNNT3, VSIG2, KRT32, CPA1, NPIPA6, DNAH2, TACR2, BARX1, VPS53, DLGAP2, PLXNC1, SOX5, SYNDIG1, HMGN5, ADAMTSL2, UBE4A, NPFFR1, ADCY10, DRD4, HERC3, SMG1, ZNF273, NHLH1, HSD17B6,
CYP3A43, ZFP91, WNT1, KLF1, GCH1, LTN1, NFE2, SYTL2, EPB41L5, MYF5, H2AP, PNLIP, CPZ, SLC35E2B, CACNA1C, CAMK1G, NAA16, PDE7B, CCDC47, SPATA17, DDX6, ZNF84, VWA7, KRT37, NACA2,
DPM1, H2AJ, FAM90A1, GNAT2, ZNF136, DOCK3, CST4, KAT2B, SLC28A1, ZNF277, ZNF141, SLC13A2, ADSS2, FGL1, HRH2, CNNM1, POFUT2, CRABP1, HAAO, PI15, TEX13B, EVI5, INA, PILRA, ZNF550,
CAMKV, LIMS1, PEX5L, ANXA4, CBFA2T3, RPA4, CNPY3-GNMT, PRAMEF13, ZMAT4, JCHAIN, OPRD1, SLC17A2, ARHGEF9, CCKAR, MMD, PRLH, CTRB1, WASF1, VAMP1, EFHD1, NALF1, ASIC2, RPS6KA6, PDS5B, NEO1,
C1D, CHRNG, NXF3, SLC8A2, AEBP1, HPCA, GAD2, ZNF682, BET1, SRD5A3, CAPZA2, TERT, TRAIP, SCN9A, MC3R, RGS4, ANKMY1, TMEM50B, USP3, MMUT, TEX13A, SYNE1, MRPL19, CLMN, CHRNA1

Decreased expression (509):
PFN1, TUBA4A, UQCR10, MRPS16, AKT1, CCT5, ETFB, ITGAE, UBE3C, ARFIP2, TNIP1, TARBP1, PLOD3, DDIT4, MRPS2, ABCF3, HSD17B10, LOC112694756, POLR2I, PLK1, GFUS, RPS6KA1, ANXA2, KRT14, FABP5,
HSPB1, HSPD1, TKT, MVP, MRPL12, PGAM4, VAT1, STUB1, SEC61A1, MSN, PUF60, PSMD2, SDHB, ATP6V0B, MT2A, ADGRE5, KIF14, FPGS, PAFAH1B3, HMG20B, SORBS3, OXA1L, GADD45GIP1, NFKBIA, UQCRC1,
TUFM, CCT7, AMDHD2, HRAS, SLC7A5, CSK, CDCA4, NT5DC2, KIF2C, PNKP, VCP, TFDP1, MRPS7, ILK, DUS1L, CD81, CBR3, PSMB6, MRPL23, NPLOC4, PAGR1, CCT3, CARM1, MYDGF, MGAT4B,
RBM42, TWF2, ATP5F1A, MAPKAPK3, GYS1, INTS3, STX10, TRIM28, MICALL1, MZT2B, CDC20, ATP5F1B, COG4, RPL8, CLTA, NDUFS8, DNPH1, ELL2, DYNC1H1, RNF220, ATP5F1D, CBR1, TLCD3A, EDF1, RALB,
EIF4G1, PRMT5, CDC25B, ARPC5L, NAP1L4, TRPC4AP, CDK4, LAMTOR2, RCC1L, PDCD5, ENO1, LAGE3, CLTB, RUVBL2, ENDOG, MELK, HSPE1, NELFB, CD151, POTEF, SIGMAR1, CAPNS1, GNAI2, PLCB3, EVL,
FSTL3, UBE2S, TUBB4B, RBM10, ATP5MC3, PPP1R14B, HACD3, HNRNPAB, DCTN3, CABIN1, CENPX, NAA10, EIF2B5, TM9SF3, GSTP1, RPL18A, MZT2A, HGS, NDUFV1, COX6B1, RPL36, NUDC, MAPKAP1, CTTN, GPS1,
NECAB3, EIF4H, NHP2, NDUFA7, PSMB7, CALR, BAG1, TRIP10, PRMT1, MRPL30, PIP4K2B, ZYX, STOML2, CLPP, CDA, IRAK1, GIPC1, MTA1, IER3, ANAPC1, AFG3L2, SLC25A11, TIMM13, AXIN1, PARP1,
AP2M1, CARMIL1, GMPPB, R3HCC1, FOXD1, SPAG7, SCARB1, SMARCB1, BIRC5, ERCC2, TMOD3, DDB2, CNN2, TRIP6, VPS4A, NFKB1, LAMB3, PSMD8, SRMS, TOMM40, AATF, BAG3, DNAJC9, TMSB10, SAP30BP,
LRRC42, OAZ1, GRHPR, UBC, CLPB, CCT4, INF2, FADD, SAC3D1, ZNF747, MAPK3, EXOSC4, ASF1B, CDK6, USF2, PMPCA, UCKL1, CDPF1, POLR2E, TSPO, IFRD2, MTG1, BCL7C, ECH1, CDK2AP2,
RRM1, NCAPG2, ANO10, SHC1, AP2S1, RPL35, DGAT1, TBCA, RPLP0, PSMC3, UBE2M, GMPPA, DCTN4, NUP85, PLIN3, TPX2, POLD4, LASP1, GATD3, UBA1, MAP2K2, PCBD1, ARL6IP4, ATOX1, KIF1B,
NME4, CTDNEP1, SEC24C, DHX30, C1QBP, TMEM214, CWC25, LRP10, TGFBR2, CS, PPP1CA, POLR2L, BZW1, YIF1A, FLOT2, FOSL1, TECR, ANP32B, EIF4EBP1, TNFRSF12A, RAB5IF, ATP5PD, DCTD, PRKCD, SNX11,
B4GALT2, ACTN1, POLA2, ECD, RPS9, FAM50A, PSMA7, MRPL18, AHSA1, CD320, PSMB1, RNF167, STAP2, KLC1, SNX17, TUBB6, TACC3, JPT1, PTOV1, BCKDK, ATP5PO, WDR1, HPS6, HNRNPUL1, RPS6KB2,
MAGI1, HSP90AB1, MMS19, ACOD1, TMED10, SERPINB6, PEBP1, GNB2, NDUFC1, ZDHHC18, WASF2, MID1IP1, ITPRID2, ECHS1, MECR, RFC2, AARS1, PYCR1, COX5A, BLCAP, TCOF1, TSPAN4, DTYMK, SSNA1, SH3GL1,
STX4, SIVA1, PRKAG1, PWP2, PSMB5, ZNF629, ARFGAP2, MRPS18B, SCAMP2, UBAP2, TENT5A, CIRBP, PES1, NDUFA1, OXLD1, RPL30, TCTN2, BLMH, TALDO1, SNF8, PTGES2, UQCRQ, CHMP1A, MRPL24, FURIN,
PITPNB, BMS1, RBM14-RBM4, CD99, RPS8, IMP4, WDR83OS, RPS2, CCNI, UQCRFS1, LIMA1, ELAVL1, BCKDHA, RFXANK, ATP13A1, MCOLN1, NIPSNAP1, INPPL1, TMED1, RPL11, RPL3, SIRT7, IMPDH2, ALDOC, RNF40,
EPHA1, SLC67A1, ATP5PF, CDK5RAP2, CDC42BPB, COL17A1, RPL27A, SCAP, FBXW4, CLUH, SMARCD2, TOP6BL, NDUFB11, BRD7, SSRP1, ERO1A, SIRPG, ZDHHC24, ATF4, RANGAP1, EIF3CL, USP39, HEATR1, NME2, RPS5,
SEC61B, NOP56, ORMDL2, PPP1R13L, ACTN4, RCC1, XPO6, RPL29, TUBG1, TXN2, SMYD5, SDHAF1, ZNF593, POU4F1, ZNF672, CLN6, COQ4, ALDH3B1, CDC37, HARS1, TUBB2A, ECI2, SLC17A9, RAB25, RPS15,
RPP38, HDAC3, SMG5, NDUFS6, DEXI, CDIPT, ACTR1A, PCBP4, S100A9, SAE1, EMC6, SF3A1, MOGAT1, SLIRP, PTBP3, MKI67, IGFBP2, DDTL, ASPM, EXOC5, MSRB1, PPA1, COA4, PPP2R1A, SREBF1,
SNRNP25, MGLL, LGALSL, P4HB, AFTPH, RAB13, ARF5, NQO2, PSME2, U2AF2, ACTG1, IMPDH1, PMF1-BGLAP, PPIF, TFG, PTDSS2, CEBPA, TRAP1, NABP2, CENPB, ACOT7, RPL39, SZRD1, HNRNPM, TBC1D10B,
RHOG, MAPKAPK2, MALT1, DMAC2, NDUFAF3, PACS2, VDAC2, ANKLE2, DPM2, PFKP, GTPBP6, MAN1B1, RPS23, CIAPIN1, RPS19, EPHB4, PSMD9, CTPS1, TPM4, ATP5MC1, PRRC2A, NHERF1, SUN2, CHAF1B, GLRX5,
CREB3L4, HSP90AA1, ELP5, NDUFS7, ST20-MTHFS, NEDD8, UNC119, RAC2, AURKAIP1
